Gene list: BRD-A80502530_-666_HEPG2_6.0_h_10.0_um
Species: Homo sapiens
Database: Harmonizome dataset LINCS L1000 CMAP Signatures of Differentially Expressed Genes for Small Molecules
Set type: small molecule perturbation
Association: gene-small molecule associations by differential expression of gene following small molecule perturbation
Measurement: gene expression by L1000 assay

Increased expression (90):
- NR4A1 (nuclear receptor subfamily 4 group A member 1)
- CLEC11A (C-type lectin domain containing 11A)
- DLX2 (distal-less homeobox 2)
- KLF9 (KLF transcription factor 9)
- GABPB1 (GA binding protein transcription factor subunit beta 1)
- SASH1 (SAM and SH3 domain containing 1)
- TXNIP (thioredoxin interacting protein)
- MT1F (metallothionein 1F)
- EGR1 (early growth response 1)
- CDKN1A (cyclin dependent kinase inhibitor 1A)
- TFPI2 (tissue factor pathway inhibitor 2)
- TCF7L2 (transcription factor 7 like 2)
- DUSP6 (dual specificity phosphatase 6)
- FOSL1 (FOS like 1, AP-1 transcription factor subunit)
- MAN1A1 (mannosidase alpha class 1A member 1)
- FOSB (FosB proto-oncogene, AP-1 transcription factor subunit)
- CHIC2 (cysteine rich hydrophobic domain 2)
- MXRA5 (matrix remodeling associated 5)
- APOLD1 (apolipoprotein L domain containing 1)
- ECM1 (extracellular matrix protein 1)
- PPFIBP1 (PPFIB scaffold protein 1)
- ANPEP (alanyl aminopeptidase, membrane)
- SNX10 (sorting nexin 10)
- HOXB2 (homeobox B2)
- CD55 (CD55 molecule (Cromer blood group))
- MT1G (metallothionein 1G)
- EDN1 (endothelin 1)
- TSPAN7 (tetraspanin 7)
- NT5E (5'-nucleotidase ecto)
- SMAD3 (SMAD family member 3)
- RB1CC1 (RB1 inducible coiled-coil 1)
- GEM (GTP binding protein overexpressed in skeletal muscle)
- TSC22D2 (TSC22 domain family member 2)
- HBEGF (heparin binding EGF like growth factor)
- HHEX (hematopoietically expressed homeobox)
- MAOA (monoamine oxidase A)
- MAFF (MAF bZIP transcription factor F)
- GADD45B (growth arrest and DNA damage inducible beta)
- NR4A3 (nuclear receptor subfamily 4 group A member 3)
- XIST (X inactive specific transcript)
- CPM (carboxypeptidase M)
- GADD45A (growth arrest and DNA damage inducible alpha)
- TCF4 (transcription factor 4)
- MT1E (metallothionein 1E)
- SLC2A3 (solute carrier family 2 member 3)
- CD9 (CD9 molecule)
- SCD5 (stearoyl-CoA desaturase 5)
- COL11A1 (collagen type XI alpha 1 chain)
- SERPING1 (serpin family G member 1)
- MEIS2 (Meis homeobox 2)
- RGS1 (regulator of G protein signaling 1)
- ATF1 (activating transcription factor 1)
- BMP2 (bone morphogenetic protein 2)
- RND3 (Rho family GTPase 3)
- OPHN1 (oligophrenin 1)
- PPP1R15A (protein phosphatase 1 regulatory subunit 15A)
- IER3 (immediate early response 3)
- IGFBP5 (insulin like growth factor binding protein 5)
- TKTL1 (transketolase like 1)
- CDK14 (cyclin dependent kinase 14)
- EMP1 (epithelial membrane protein 1)
- RGCC (regulator of cell cycle)
- VEGFA (vascular endothelial growth factor A)
- CCL20 (C-C motif chemokine ligand 20)
- CCN1 (cellular communication network factor 1)
- PTBP2 (polypyrimidine tract binding protein 2)
- H1-0 (H1.0 linker histone)
- MT1M (metallothionein 1M)
- CCN2 (cellular communication network factor 2)
- KDM6B (lysine demethylase 6B)
- FHL1 (four and a half LIM domains 1)
- GATA2 (GATA binding protein 2)
- ABCB1 (ATP binding cassette subfamily B member 1)
- FST (follistatin)
- RAB7A (RAB7A, member RAS oncogene family)
- CXCL8 (C-X-C motif chemokine ligand 8)
- WSB1 (WD repeat and SOCS box containing 1)
- HES1 (hes family bHLH transcription factor 1)
- CAST (calpastatin)
- PSMD2 (proteasome 26S subunit ubiquitin receptor, non-ATPase 2)
- FNDC3B (fibronectin type III domain containing 3B)
- CHN1 (chimerin 1)
- EGR3 (early growth response 3)
- NFAT5 (nuclear factor of activated T cells 5)
- PCK1 (phosphoenolpyruvate carboxykinase 1)
- ICAM1 (intercellular adhesion molecule 1)
- PTGDS (prostaglandin D2 synthase)
- 1060P11.3
- ATF3 (activating transcription factor 3)
- NR4A2 (nuclear receptor subfamily 4 group A member 2)

Decreased expression (44):
- ABCF3 (ATP binding cassette subfamily F member 3)
- ADO (2-aminoethanethiol dioxygenase)
- AKR1C2 (aldo-keto reductase family 1 member C2)
- AMDHD2 (amidohydrolase domain containing 2)
- BAD (BCL2 associated agonist of cell death)
- C6orf62 (chromosome 6 open reading frame 62)
- CA12 (carbonic anhydrase 12)
- CD24 (CD24 molecule)
- CDC25B (cell division cycle 25B)
- CEBPA (CCAAT enhancer binding protein alpha)
- CENPA (centromere protein A)
- CES1 (carboxylesterase 1)
- CHST2 (carbohydrate sulfotransferase 2)
- CNN1 (calponin 1)
- CSK (C-terminal Src kinase)
- CSRP1 (cysteine and glycine rich protein 1)
- CX3CR1 (C-X3-C motif chemokine receptor 1)
- DNAJB1 (DnaJ heat shock protein family (Hsp40) member B1)
- DPYSL2 (dihydropyrimidinase like 2)
- EIF5 (eukaryotic translation initiation factor 5)
- HSPA1A (heat shock protein family A (Hsp70) member 1A)
- HSPA8 (heat shock protein family A (Hsp70) member 8)
- IKZF1 (IKAROS family zinc finger 1)
- KCTD12 (potassium channel tetramerization domain containing 12)
- KIF20A (kinesin family member 20A)
- LSS (lanosterol synthase)
- MSH6 (mutS homolog 6)
- NSDHL (NAD(P) dependent 3-beta-hydroxysteroid dehydrogenase NSDHL)
- PIEZO2 (piezo type mechanosensitive ion channel component 2)
- PPA1 (inorganic pyrophosphatase 1)
- PRPF4 (pre-mRNA splicing tri-snRNP complex factor PRPF4)
- PSMB8 (proteasome 20S subunit beta 8)
- S100A10 (S100 calcium binding protein A10)
- SLC25A46 (solute carrier family 25 member 46)
- SOX4 (SRY-box transcription factor 4)
- STEAP3 (STEAP3 metalloreductase)
- TFF1 (trefoil factor 1)
- TGFBR2 (transforming growth factor beta receptor 2)
- TLE1 (TLE family member 1, transcriptional corepressor)
- TMEM14A (transmembrane protein 14A)
- TRIM16 (tripartite motif containing 16)
- URI1 (URI1 prefoldin like chaperone)
- XBP1 (X-box binding protein 1)
- ZNF586 (zinc finger protein 586)
